Organism: Homo sapiens
Source: Harmonizome dataset LINCS L1000 CMAP Signatures of Differentially Expressed Genes for Small Molecules
Set type: small molecule perturbation
Association: gene-small molecule associations by differential expression of gene following small molecule perturbation
Measurement: gene expression by L1000 assay

Increased expression (21):
AREG, BAX, CA1, CD44, CDKN1A, EIF1, FAS, FBN2, GAA, GADD45A, GCLC, HACD1, HPGD, ITGA3, LDOC1, OPTN, PTPRO, SESN1, SFRP1, TP53I3, TRIM22

Decreased expression (21):
- 1060P11.3
- AKAP12 (A-kinase anchoring protein 12)
- CDC25A (cell division cycle 25A)
- CDH11 (cadherin 11)
- CENPN (centromere protein N)
- CTNNAL1 (catenin alpha like 1)
- CXCL14 (C-X-C motif chemokine ligand 14)
- DCN (decorin)
- EPCAM (epithelial cell adhesion molecule)
- FKBP14 (FKBP prolyl isomerase 14)
- HOXC6 (homeobox C6)
- IGFBP5 (insulin like growth factor binding protein 5)
- MAFB (MAF bZIP transcription factor B)
- MARCKSL1 (MARCKS like 1)
- NIBAN1 (niban apoptosis regulator 1)
- NPY1R (neuropeptide Y receptor Y1)
- S100P (S100 calcium binding protein P)
- SERPINE2 (serpin family E member 2)
- STAR (steroidogenic acute regulatory protein)
- STEAP1 (STEAP family member 1)
- TSPAN8 (tetraspanin 8)

Gene set: BRD-K36740062_GSK-1070916_A549_24_h_1.11_um
